Minodronic acid_LoVo
Homo sapiens, Harmonizome dataset Tahoe Therapeutics Tahoe 100M Perturbation Atlas

Minodronic acid perturbation in LoVo cell line (Tahoe Therapeutics)

Set type: drug perturbation
Association: gene-drug perturbation associations by differential expression of gene following drug perturbation
Measurement: gene expression by RNA-seq

Increased expression (100):
- DSPP (dentin sialophosphoprotein)
- MYH9 (myosin heavy chain 9)
- LMO7 (LIM domain 7)
- ITPRID2 (ITPR interacting domain containing 2)
- HSPA5 (heat shock protein family A (Hsp70) member 5)
- HSPA8 (heat shock protein family A (Hsp70) member 8)
- HSP90B1 (heat shock protein 90 beta family member 1)
- PABPC1 (poly(A) binding protein cytoplasmic 1)
- KRT18 (keratin 18)
- TPT1 (tumor protein, translationally-controlled 1)
- EZR (ezrin)
- HSP90AA1 (heat shock protein 90 alpha family class A member 1)
- MPRIP (myosin phosphatase Rho interacting protein)
- MYO5B (myosin VB)
- FRMD5 (FERM domain containing 5)
- RPL4 (ribosomal protein L4)
- INTS6 (integrator complex subunit 6)
- MYO1E (myosin IE)
- DNAJA1 (DnaJ heat shock protein family (Hsp40) member A1)
- PLEC (plectin)
- PPP1R15A (protein phosphatase 1 regulatory subunit 15A)
- LOC105378220
- ZSWIM6 (zinc finger SWIM-type containing 6)
- PTMA (prothymosin alpha)
- HNRNPA2B1 (heterogeneous nuclear ribonucleoprotein A2/B1)
- RPL3 (ribosomal protein L3)
- MYH14 (myosin heavy chain 14)
- KRT8 (keratin 8)
- CTBP2 (C-terminal binding protein 2)
- RIMKLB (ribosomal modification protein rimK like family member B)
- AHNAK (AHNAK nucleoprotein)
- SPTAN1 (spectrin alpha, non-erythrocytic 1)
- ATF3 (activating transcription factor 3)
- ATP2B1 (ATPase plasma membrane Ca2+ transporting 1)
- KLF5 (KLF transcription factor 5)
- CANX (calnexin)
- EEF1A1 (eukaryotic translation elongation factor 1 alpha 1)
- HSP90AB1 (heat shock protein 90 alpha family class B member 1)
- EIF4A2 (eukaryotic translation initiation factor 4A2)
- CATSPERB (catsper channel auxiliary subunit beta)
- APP (amyloid beta precursor protein)
- SLC38A2 (solute carrier family 38 member 2)
- SLC12A2 (solute carrier family 12 member 2)
- RPS6 (ribosomal protein S6)
- SRRM2 (serine/arginine repetitive matrix 2)
- CTNNA1 (catenin alpha 1)
- NAP1L1 (nucleosome assembly protein 1 like 1)
- DDX5 (DEAD-box helicase 5)
- NCOR2 (nuclear receptor corepressor 2)
- DST (dystonin)
- IFRD1 (interferon related developmental regulator 1)
- FUS (FUS DNA/RNA binding protein)
- HDLBP (high density lipoprotein binding protein)
- SKP1 (S-phase kinase associated protein 1)
- RPL14 (ribosomal protein L14)
- RPL6 (ribosomal protein L6)
- NPM1 (nucleophosmin 1)
- ERRFI1 (ERBB receptor feedback inhibitor 1)
- LAMB3 (laminin subunit beta 3)
- LRRC23 (leucine rich repeat containing 23)
- SLC5A3 (solute carrier family 5 member 3)
- CCNYL1 (cyclin Y like 1)
- HNRNPH1 (heterogeneous nuclear ribonucleoprotein H1)
- PTGES3 (prostaglandin E synthase 3)
- RPS27 (ribosomal protein S27)
- HSPD1 (heat shock protein family D (Hsp60) member 1)
- CUX1 (cut like homeobox 1)
- NAB1 (NGFI-A binding protein 1)
- LDHA (lactate dehydrogenase A)
- SFTPA2 (surfactant protein A2)
- CRIM1 (cysteine rich transmembrane BMP regulator 1)
- ASPH (aspartate beta-hydroxylase)
- HSPH1 (heat shock protein family H (Hsp110) member 1)
- LOC112694756 (uncharaterized LOC112694756)
- CEACAM5 (CEA cell adhesion molecule 5)
- RPS8 (ribosomal protein S8)
- CCND2 (cyclin D2)
- APLP2 (amyloid beta precursor like protein 2)
- PSD3 (pleckstrin and Sec7 domain containing 3)
- SERINC5 (serine incorporator 5)
- SQSTM1 (sequestosome 1)
- DYNC1H1 (dynein cytoplasmic 1 heavy chain 1)
- NABP1 (nucleic acid binding protein 1)
- ST13 (ST13 Hsp70 interacting protein)
- AEBP2 (AE binding protein 2)
- DSG2 (desmoglein 2)
- UBR4 (ubiquitin protein ligase E3 component n-recognin 4)
- KDM3A (lysine demethylase 3A)
- PLOD2 (procollagen-lysine,2-oxoglutarate 5-dioxygenase 2)
- FBXO11 (F-box protein 11)
- APOL1 (apolipoprotein L1)
- OXSR1 (oxidative stress responsive kinase 1)
- RPL41 (ribosomal protein L41)
- HNRNPU (heterogeneous nuclear ribonucleoprotein U)
- PKM (pyruvate kinase M1/2)
- RPL7A (ribosomal protein L7a)
- PLK2 (polo like kinase 2)
- SPTBN1 (spectrin beta, non-erythrocytic 1)
- TRAPPC9 (trafficking protein particle complex subunit 9)
- FMNL2 (formin like 2)

Decreased expression (100):
- EPS8 (EGFR pathway substrate 8, signaling adaptor)
- GPRC5A (G protein-coupled receptor class C group 5 member A)
- MDM2 (MDM2 proto-oncogene)
- CALB1 (calbindin 1)
- SLCO1B3 (solute carrier organic anion transporter family member 1B3)
- PTPRR (protein tyrosine phosphatase receptor type R)
- PKP2 (plakophilin 2)
- PRSS3 (serine protease 3)
- AKAP9 (A-kinase anchoring protein 9)
- PLAC8 (placenta associated 8)
- FLNB (filamin B)
- TXNRD1 (thioredoxin reductase 1)
- POTEF (POTE ankyrin domain family member F)
- TBL1XR1 (TBL1X/Y related 1)
- FOXO1 (forkhead box O1)
- GOLGA4 (golgin A4)
- MON2 (MON2 regulator of endosome-to-Golgi trafficking)
- TRIM2 (tripartite motif containing 2)
- PDE4D (phosphodiesterase 4D)
- ITGA6 (integrin subunit alpha 6)
- PCDHB16 (protocadherin beta 16)
- THSD4 (thrombospondin type 1 domain containing 4)
- RPL35A (ribosomal protein L35a)
- PRELID2 (PRELI domain containing 2)
- CLDN4 (claudin 4)
- PTEN (phosphatase and tensin homolog)
- RFX3 (regulatory factor X3)
- SHROOM3 (shroom family member 3)
- SLC7A11 (solute carrier family 7 member 11)
- RAD51B (RAD51 paralog B)
- WWC1 (WW and C2 domain containing 1)
- PCBP2 (poly(rC) binding protein 2)
- P3H2 (prolyl 3-hydroxylase 2)
- ETNK1 (ethanolamine kinase 1)
- PTPN12 (protein tyrosine phosphatase non-receptor type 12)
- GCNT3 (glucosaminyl (N-acetyl) transferase 3, mucin type)
- SREK1 (splicing regulatory glutamic acid and lysine rich protein 1)
- TAX1BP1 (Tax1 binding protein 1)
- TBC1D8 (TBC1 domain family member 8)
- HMGA1 (high mobility group AT-hook 1)
- PTPRK (protein tyrosine phosphatase receptor type K)
- PTPN13 (protein tyrosine phosphatase non-receptor type 13)
- GARS1 (glycyl-tRNA synthetase 1)
- MYOF (myoferlin)
- SLC35A3 (solute carrier family 35 member A3)
- CSTPP1 (centriolar satellite-associated tubulin polyglutamylase complex regulator 1)
- FGD4 (FYVE, RhoGEF and PH domain containing 4)
- PHLPP1 (PH domain and leucine rich repeat protein phosphatase 1)
- CDK19 (cyclin dependent kinase 19)
- NOS1AP (nitric oxide synthase 1 adaptor protein)
- BTBD9 (BTB domain containing 9)
- ZNF292 (zinc finger protein 292)
- RAP1B (RAP1B, member of RAS oncogene family)
- SH3RF2 (SH3 domain containing ring finger 2)
- ABHD17C (abhydrolase domain containing 17C, depalmitoylase)
- TNFRSF10B (TNF receptor superfamily member 10b)
- AVL9 (AVL9 cell migration associated)
- TMEM165 (transmembrane protein 165)
- WARS1 (tryptophanyl-tRNA synthetase 1)
- MAML2 (mastermind like transcriptional coactivator 2)
- LRBA (LPS responsive beige-like anchor protein)
- RPL37A (ribosomal protein L37a)
- ETV6 (ETS variant transcription factor 6)
- RBPJ (recombination signal binding protein for immunoglobulin kappa J region)
- COG5 (component of oligomeric golgi complex 5)
- CDC42BPA (CDC42 binding protein kinase alpha)
- FAT1 (FAT atypical cadherin 1)
- ANXA11 (annexin A11)
- VCL (vinculin)
- RHPN2 (rhophilin Rho GTPase binding protein 2)
- ANTXR2 (ANTXR cell adhesion molecule 2)
- PAG1 (phosphoprotein membrane anchor with glycosphingolipid microdomains 1)
- PPFIBP1 (PPFIB scaffold protein 1)
- RIN2 (Ras and Rab interactor 2)
- ASNS (asparagine synthetase (glutamine-hydrolyzing))
- BACE2 (beta-secretase 2)
- SH3RF1 (SH3 domain containing ring finger 1)
- ARHGAP29 (Rho GTPase activating protein 29)
- TLN2 (talin 2)
- CCNL1 (cyclin L1)
- KLF3 (KLF transcription factor 3)
- TRIM31 (tripartite motif containing 31)
- NKTR (natural killer cell triggering receptor)
- FTH1 (ferritin heavy chain 1)
- REV3L (REV3 like, DNA directed polymerase zeta catalytic subunit)
- EGR1 (early growth response 1)
- RTN4 (reticulon 4)
- RPS12 (ribosomal protein S12)
- SPRED2 (sprouty related EVH1 domain containing 2)
- CENPF (centromere protein F)
- TMTC2 (transmembrane O-mannosyltransferase targeting cadherins 2)
- UGT1A6 (UDP glucuronosyltransferase family 1 member A6)
- SREBF2 (sterol regulatory element binding transcription factor 2)
- ANK3 (ankyrin 3)
- BIRC6 (baculoviral IAP repeat containing 6)
- METTL15 (methyltransferase 15, mitochondrial 12S rRNA N4-cytidine)
- VPS37B (VPS37B subunit of ESCRT-I)
- DYNC2I1 (dynein 2 intermediate chain 1)
- ARHGAP26 (Rho GTPase activating protein 26)
- USP3 (ubiquitin specific peptidase 3)
